RCCD1
Homo sapiens, CM4AI KOLF21J CRISPRi Gene Perturbation Atlas, Harmonizome

Up-regulated genes (249):
ABCA13, ABITRAM, ABRA, ABRAXAS2, ACOT12, ACTN4, ADAP1, AGBL4, AKR1C1, ALKBH8, AOC1, ARHGEF26, ARMCX5-GPRASP2, ARMH2, ASCL5, ASXL1, ATP13A5, AVPR2, BAG1, BCL2L15, BEST3, BHLHA9, BRIP1, BSND, BTLA,
C10orf67, C17orf113, C18orf63, C9orf152, CADM4, CASP5, CASQ2, CBY2, CC2D2B, CCER2, CD14, CD274, CD33, CDT1, CEACAM20, CELF1, CERKL, CHI3L2, CHRNB3, CLSTN1, CMKLR1, CMYA5, COMP, COXFA4L2, CPSF4L,
CRYAA, CRYGN, CTAG2, CYP4F12, DBX2, DLEC1, DMAP1, DNAH9, DNAI2, DNASE1L2, DYNC2H1, EAPP, EFCAB9, EHF, EIF2A, EML2, EPO, EVI2A, EXOC1L, F2RL2, FAM161B, FAM177B, FAM3D, FCAR, FIBCD1,
FIMP1, FNDC11, FOLH1, GAD2, GAMT, GDAP1, GIMAP8, GJA4, GOLGA8J, GOLGA8R, GPR150, GPR21, GRP, GSTA1, HARBI1, HEPHL1, HEXD, HIGD2B, HTRA4, ID1, IGIP, IL5RA, INHBA, INHBC, IRF5,
IRX4, ITGB7, ITGBL1, KCNA5, KCNJ15, KHDC1L, KIF6, KRT26, KRTDAP, KYNU, LAMB4, LGSN, LIMS3, LIPJ, LIPK, LKAAEAR1, LOC124900192, LONRF2, LRP6, LRRK2, LYPD5, MAB21L1, MAS1, MGP, MLLT10,
MORC1, MORN5, MR1, MRRF, MSANTD1, MSX1, MT1A, MYOCOS, MYOM3, MYZAP, NCR3LG1, NDNF, NOBOX, NPPB, NRXN3, NSMCE3, NTMT2, OAS2, OR52A5, OR52H1, OTUD6A, PANX3, PBX2, PCDHA7, PCDHGA7,
PCNX2, PEAK3, PGA5, PHGDH, PIRT, PKD1L3, PLA2G2A, PLA2G2C, PLK5, PNLIPRP2, POLD1, POLR2H, PON3, PRKACG, PRR4, PRSS38, PSMB11, PTH, PXT1, R3HDM1, R3HDML, RAB40A, RAET1E, RASAL3, RBFOX2,
RBMS2, RBPMS, RFX6, RHEX, RLN3, RNF113B, RNF207, RTL5, RWDD4, S100A5, S100G, SACS, SAXO5, SBSN, SCT, SEPTIN12, SGCG, SHISA3, SLC12A3, SLC17A8, SLC37A2, SLMAP, SMPX, SNAP25, SP7,
SPATA3, SPINK9, SPINT4, SPMIP11, SPNS3, SPPL3, SPRR1B, SRL, ST8SIA2, STAP1, TAS2R10, TAS2R13, TCAP, TCF23, TEX29, THRSP, TMEM132C, TMEM237, TMEM238L, TMEM31, TMPRSS15, TMPRSS6, TP73, TPRX1, TRADD,
TRIL, TRIM7, TRPC5OS, TSC22D2, TTI1, TTLL5, UBE2B, UGDH, VASN, VIT, VN1R2, VPREB3, VPS53, WEE2, WFDC13, ZBTB1, ZC2HC1B, ZGLP1, ZNF107, ZNF132, ZNF74, ZNF778, ZSCAN18, ZSWIM2
